Compound: N6-methyladenosine
Species: Homo sapiens
Database: DSigDB
Evidence: expression signature from Connectivity Map microarrays

Down in HL60 cells (1):
ERLIN1

Up in HL60 cells (1):
- SGPL1 (sphingosine-1-phosphate lyase 1)

Up in MCF7 cells (3):
FAM30A, CYP26A1, GDF15

Up in PC3 cells (5):
- CTH (cystathionine gamma-lyase)
- EML4 (EMAP like 4)
- GPRC5A (G protein-coupled receptor class C group 5 member A)
- PTGES (prostaglandin E synthase)
- S100P (S100 calcium binding protein P)
